Gene set: Differentially Expressed Genes In iPSCs From HD Patient Vs Control PMID30713489
Species: Homo sapiens
Database: Enrichr library HDSigDB Human 2021
Study: PMID:30713489
Set type: gene signatures collected for Huntington's disease research
Resource: https://www.hdinhd.org/

Genes (103):
- PI15 (peptidase inhibitor 15)
- ALG10B (ALG10 alpha-1,2-glucosyltransferase B)
- GNAS-AS1 (GNAS antisense RNA 1)
- TAS2R31 (taste 2 receptor member 31)
- NANOG (Nanog homeobox)
- TMEM220 (transmembrane protein 220)
- NT5C3B (5'-nucleotidase, cytosolic IIIB)
- POU6F2 (POU class 6 homeobox 2)
- PLCB1 (phospholipase C beta 1)
- ZNF729 (zinc finger protein 729)
- ZNF208 (zinc finger protein 208)
- MEIOB (meiosis specific with OB-fold)
- ZNF91 (zinc finger protein 91)
- TAS2R30 (taste 2 receptor member 30)
- CEP112 (centrosomal protein 112)
- OOEP (oocyte expressed protein)
- TAS2R20 (taste 2 receptor member 20)
- SLC24A3 (solute carrier family 24 member 3)
- KCNMA1 (potassium calcium-activated channel subfamily M alpha 1)
- CNTNAP3B (contactin associated protein family member 3B)
- ACKR3 (atypical chemokine receptor 3)
- CCDC162P (coiled-coil domain containing 162, pseudogene)
- HSH2D (hematopoietic SH2 domain containing)
- ALG10 (ALG10 alpha-1,2-glucosyltransferase)
- PARP12 (poly(ADP-ribose) polymerase family member 12)
- TAS2R45 (taste 2 receptor member 45)
- CTPS1 (CTP synthase 1)
- ZFHX4 (zinc finger homeobox 4)
- ZC3H6 (zinc finger CCCH-type containing 6)
- RUMY2 (RUMY family member 2)
- CDC42EP5 (CDC42 effector protein 5)
- DBX2 (developing brain homeobox 2)
- ARHGAP8 (Rho GTPase activating protein 8)
- NANOGP8 (Nanog homeobox retrogene P8)
- WDR72 (WD repeat domain 72)
- ACSM3 (acyl-CoA synthetase medium chain family member 3)
- AGAP1 (ArfGAP with GTPase domain, ankyrin repeat and PH domain 1)
- MARS2 (methionyl-tRNA synthetase 2, mitochondrial)
- IRF2 (interferon regulatory factor 2)
- ELAVL4 (ELAV like RNA binding protein 4)
- RUMY3 (RUMY family member 3)
- RUMY4 (RUMY family member 4)
- HTR7 (5-hydroxytryptamine receptor 7)
- U2AF1 (U2 small nuclear RNA auxiliary factor 1)
- RFTN2 (raftlin family member 2)
- RDM1 (RAD52 motif containing 1)
- TAS2R19 (taste 2 receptor member 19)
- BID (BH3 interacting domain death agonist)
- C3 (complement C3)
- MT-ND3 (mitochondrially encoded NADH dehydrogenase 3)
- ZFP30 (ZFP30 zinc finger protein)
- ACTA1 (actin alpha 1, skeletal muscle)
- FLRT2 (fibronectin leucine rich transmembrane protein 2)
- SUSD5 (sushi domain containing 5)
- GSTM1 (glutathione S-transferase mu 1)
- ZNF99 (zinc finger protein 99)
- NOXA1 (NADPH oxidase activator 1)
- XDH (xanthine dehydrogenase)
- THNSL2 (threonine synthase like 2)
- TMEM132C (transmembrane protein 132C)
- OTOF (otoferlin)
- SNHG7 (small nucleolar RNA host gene 7)
- PITRM1 (pitrilysin metallopeptidase 1)
- VLDLR (very low density lipoprotein receptor)
- GSTM5 (glutathione S-transferase mu 5)
- ATP10B (ATPase phospholipid transporting 10B (putative))
- MATN2 (matrilin 2)
- PIK3R1 (phosphoinositide-3-kinase regulatory subunit 1)
- SAMD15 (sterile alpha motif domain containing 15)
- ZNF880 (zinc finger protein 880)
- NANOGP1 (Nanog homeobox pseudogene 1)
- LHFPL6 (LHFPL tetraspan subfamily member 6)
- RUMY1 (regulator of UNG2 and MKLN1 interacting yippee protein 1)
- FAM107A (family with sequence similarity 107 member A)
- TGFBI (transforming growth factor beta induced)
- TAS2R36 (taste 2 receptor member 36)
- TAS2R46 (taste 2 receptor member 46)
- NDFIP1 (Nedd4 family interacting protein 1)
- GRTP1 (growth hormone regulated TBC protein 1)
- CNTNAP3C (contactin associated protein family member 3C)
- PRKN (parkin RBR E3 ubiquitin protein ligase)
- PPP1R17 (protein phosphatase 1 regulatory subunit 17)
- SLC5A6 (solute carrier family 5 member 6)
- ZNF107 (zinc finger protein 107)
- OTOGL (otogelin like)
- TAS2R43 (taste 2 receptor member 43)
- BBS2 (Bardet-Biedl syndrome 2)
- KLK5 (kallikrein related peptidase 5)
- ZP3 (zona pellucida glycoprotein 3)
- IFIH1 (interferon induced with helicase C domain 1)
- EFCAB3 (EF-hand calcium binding domain 3)
- TAS2R50 (taste 2 receptor member 50)
- TOE1 (target of EGR1, exonuclease)
- DPYSL4 (dihydropyrimidinase like 4)
- TRPV4 (transient receptor potential cation channel subfamily V member 4)
- TRIM69 (tripartite motif containing 69)
- SMIM24 (small integral membrane protein 24)
- XRRA1 (X-ray radiation resistance associated 1)
- MXRA8 (matrix remodeling associated 8)
- CNTNAP3 (contactin associated protein family member 3)
- TAS2R33 (taste 2 receptor member 33)
- ATP8B3 (ATPase phospholipid transporting 8B3)
- ATP12A (ATPase H+/K+ transporting non-gastric alpha2 subunit)
